Organism: Homo sapiens
Source: Enrichr library Disease Perturbations from GEO
Set type: genes differentially expressed in disease samples or models against controls
Resource: http://www.ncbi.nlm.nih.gov/geo/

Up-regulated or higher (294):
ABCA6, ABRAXAS2, ACP6, ACTR5, ADAMTS14, ADCY10P1, ALDH1L2, ALDH3B2, AMZ1, ANKRD2, ANLN, ANP32B, ARHGEF10, ARHGEF15, ARHGEF28, ARHGEF5, ARMC3, AS3MT, ASMT, ATP1A1-AS1, ATP8A1, ATRNL1, B4GALT6, BANK1, BAZ1A,
BBS7, BCO1, BICRA, BTBD16, BTBD8, C18orf54, C1orf94, CACNG6, CALM2, CATSPERE, CBLN1, CBR3-AS1, CBX3P2, CCDC110, CCDC138, CCDC54, CCNB3, CDK18, CEP85, CEP89, CES1, CFAP298, CFTR, CHD6, CHM,
CITED4, CLCN1, CLMN, CLSTN2, COL2A1, COL4A5, CPAP, CPNE4, CRCT1, CRTC1, CSGALNACT2, CT47A11, CTNNA3, CUL2, CXADRP2, CYP4F30P, DACH2, DAW1, DCP2, DGKG, DGKH, DNAH11, DNAH5, DNAJC25, DRICH1,
DSCC1, DSEL, DUSP5P1, EIF2S3, ELK1, ELL3, EML5, ENPEP, EPB41, EPHA2, EPHA7, EPHX3, EPN3, ERCC8, ERICH5, EVC, EZH2, FABP1, FAM114A1, FAM161A, FAM225A, FANCA, FIGN, FIGNL1, FKBP14,
FKTN, FSD1L, GABRA4, GAGE7, GATC, GGACT, GLI2, GNG8, GOLGA6L5P, GPATCH1, GREM2, GRTP1, GSTT1, GUCA1B, H1-1, H1-3, HBG1, HDAC4, HELB, HHIP, HNRNPA1, HOOK1, HOXB2, HTR5A, IGFBP3,
IGLL5, IL13RA2, IL20RB, INSM2, ITGA8, ITGB3BP, JAKMIP3, JHY, JPT2, KDM1B, KIF11, KIF20B, KIF25, KLHL14, LACTB2, LEAP2, LEFTY1, LGR5, LHFPL3, LINC00216, LINC00484, LINC00674, LINC01116, LINC01554, LINC02870,
LMAN1, LOC100129397, LOC100133131, LOC100286906, LOC100288181, LOC100288675, LOC100288798, LOC100506544, LOC100507487, LOC100996385, LOC283788, LOC643802, LOC90768, LRIF1, MAGEC3, MAMLD1, MAP4, MC1R, MEGF11, MFAP5, MRPL42P5, MRPS5, MT1E, MTURN, MYCBPAP,
MYRFL, N4BP2, NACA4P, NECAB1, NIPBL-DT, NKAPL, NRG1, NSUN2, NTM-AS1, NUFIP1, NUP205, NXNL2, ODAPH, PAX8, PAX8-AS1, PBX4, PCBP3, PCDHB12, PCSK6, PDE8A, PDGFRA, PDHX, PDK4, PHF20L1, PHLDB1,
PLCXD3, PLIN3, PPP3R1, PRECSIT, PRKAB2, PRO1804, PRSS35, PSMC2, PTH2R, PWAR6, QRFPR, RAB33B, RADIL, RASL11B, RBM24, RIBC2, ROR2, RPL13A, RPL27A, RPL9, S1PR5, SCGB3A2, SDC1, SDC4, SERPINE1,
SGIP1, SGO2, SH3TC2, SHLD2, SHMT1, SHTN1, SIX4, SLC14A1, SLC16A12, SLC22A12, SLC25A21-AS1, SLC26A4-AS1, SLC2A13, SLC43A2, SLC6A20, SMCR5, SOCS1, SPAG6, SPATA32, SPMAP2, SUSD5, TBR1, TBX18, TEKT3, TFDP1,
TGFA, THSD7B, TMC6, TMEM201, TMEM256, TMEM47, TNFRSF11A, TNFRSF12A, TNFSF4, TNRC6C, TRANK1, TSPAN15, TXNL4B, VDR, VPS26B, VSTM4, WFIKKN1, WNT11, WNT2, ZBTB25, ZBTB37, ZBTB39, ZBTB49, ZC3HAV1, ZFP1,
ZFP37, ZNF273, ZNF286A, ZNF385B, ZNF433, ZNF516, ZNF569, ZNF578, ZNF583, ZNF616, ZNF69, ZNF701, ZNF766, ZNF791, ZNF799, ZNF8, ZNF818P, ZNF831, ZNRF2P1

Down-regulated or lower (306):
AARD, ABCG2, ABI3, ACTA2, ADAM12, ADGRE2, AIF1, AJUBA, AKAP5, AKTIP, ALOX5AP, ANXA2P1, AOC2, APBB1IP, APCS, APOBEC3G, APOBR, APOC1, APOL3, APOL4, APOL6, ARHGAP27, ARHGDIB, ARPC1B, ARSA,
ARX, B2M, BAX, BET1, BTNL2, BTNL9, C1QB, C3, C5AR1, CACNA1F, CAMKK2, CASP10, CASP4, CASP5, CATSPERZ, CAVIN3, CBFA2T2, CBS, CCDC89, CCL19, CCL3L3, CCL4, CCR5, CCRL2, CD14,
CD274, CD33, CD3E, CD48, CD53, CD68, CD69, CD74, CDC50B, CEACAM1, CENPBD2P, CFD, CH25H, CHKB, CHMP4B, CHRNB1, CIMIP1, CLC, CLCN6, CLDN5, CMKLR1, CMTM7, COL5A3, COX5A, CRYBB2,
CST5, CXCL2, CXCR4, CYBB, DCTN6, DEFA3, DENND6B, DLST, DMAC1, DNAJC4, DPP3, DUSP1, DUSP6, E2F4, EBF1, EGR2, EGR4, EIF1AY, EIF1B, EMD, ETS2, ETV4, ETV5, EYA4, FAM184A,
FAM20A, FCGR1BP, FCGR2A, FDPSP2, FGF16, FKBP4, FLI1, FMC1, GAD2, GALE, GBP3, GBP4, GDPD3, GHITM, GIMAP6, GPC3, GPSM3, GPX8, GSDMD, GSG1, GZMH, HAGHL, HCST, HLA-DMA, HLA-DMB,
HLA-DRB1, HLA-DRB3, HLA-DRB5, HLX, HNRNPKP3, HPGDS, HSP90AA4P, IARS1, IER5L, IGF1, IL10, IL1B, IL37, IL3RA, ITGA1, ITGB2, ITIH1, JSRP1, KAZALD1, KCNQ1, KLF4, KLHL18, LAPTM5, LAT2, LILRA5,
LINC00029, LINC00671, LLPH-DT, LOC100129138, LOC101060091, LOC339803, LOC644450, LORICRIN, LXN, LY86, LYVE1, MCEMP1, MFHAS1, MFNG, MGP, MICAL1, MICB, MMACHC, MR1, MRPL46, MS4A6A, MS4A7, MUSK, MYL12B, MYLK2,
MYO1F, NAPSA, NAPSB, NCF1, NDUFA5, NETO2, NIBAN1, NOS1, NOTCH3, NPAP1, NPNT, NPPA, NR2F2, NR4A1, NRAP, NSDHL, NTSR1, NUBP1, NUTF2, NXPH2, OAS1, OBSCN-AS1, OCLN, ORMDL2, OSCAR,
OST4, PARVB, PBDC1, PEX2, PHB1, PHKA1, PLA2G5, PLBD1, PLEKHG6, PLK3, PLVAP, POM121L8P, PON1, PRAM1, PRAP1, PRM3, PROCR, PSPH, PTGDR2, PTGS1, PTPN6, PTPRM, PYCARD, REXO1, RGS1,
RGS16, RGS4, RINT1, RND3, RPL17, RPL21, RSL24D1, S100A11, SASH3, SBK1, SCD, SEC14L5, SERPINA10, SERPIND1, SIGLEC7, SIK1, SLA, SLC12A7, SLC22A14, SLC32A1, SLC39A7, SLC7A6OS, SLIRP, SLPI, SMIM24,
SNAP29, SNRPG, SNX18, SPATA24, SPOCK3, SPTSSA, SRARP, SRCAP, SRGN, SRRM1, SRSF6, SSUH2, STAB1, STAC3, STING1, SUMO1, SYK, TAC4, TAL1, TBC1D10C, TCIM, TEKT4, TGFBI, THSD7A, TIPE2,
TKTL1, TMED9, TMEFF2, TMEM62, TNF, TNFSF10, TNNT1, TP53TG1, TREM2, TRIB1, TRPV2, TSACC, TTTY14, TYROBP, UBE2V2, UMPS, USP22, USP44, VILL, VIP, VRTN, VSIG2, VSIG4, WDFY4, WNT6,
WNT7A, YJU2, ZC3H7B, ZNF138, ZSCAN2, ZSCAN29

Gene set: bipolar disorder DOID-3312 human GSE62191 sample 546
Study: GSE62191
